Gene set: Biochemical Fractionation Nuclei Chromatin-Associated GSE66478 1
Species: Homo sapiens
Database: Enrichr library RNAseq Automatic GEO Signatures Human
Study: GSE66478
Set type: genes differentially expressed between conditions of a GEO RNA-seq study

Up-regulated or higher (250):
SCD RPL15 NTN1 FADS1 DNAJB12 CTD-2073O6.1 SELENOS RP5-1009N12.1 H4C15 RP11-146B14.1 LSS CTD-3074O7.11 LMNB1 UQCRC1 LSM12 AC006011.4 KRT19P1 TIPARP ZNF678 TMEM178B DHCR24 EIF5AL1 SIGMAR1 RP11-1070B7.3 RPL13
MSMO1 SLC19A1 POFUT1 TMEM97 INSIG1 LRPAP1 BORCS7-ASMT MANEAL RBM12 CYP51A1 KLF9 RPRM PDIA6 RP11-603J24.9 AC114755.7 RPL24P2 ZPR1 PCDH7 RPN1 MUC16 DHCR7 DAG1 GM2A EPPK1 SLC16A2
MAGT1 EEF1A1P8 ZNF700 EIF4A1 RPL18A SIVA1 CRK EEF1A1P9 RPSAP53 RPL10 PSMC1 RP11-78H18.2 HMGCR MTRNR2L4 RP11-101E3.5 H2BC27P XRCC6P2 IQCJ-SCHIP1 LMTK2 SLC39A1 HMGB1P3 NUP62 SLC7A5 LDHAP7 RPS9
RP11-1035H13.3 AC084219.2 RPL23A AMBN CHCHD2 SEC61A1 ADAMTS1 SMARCC1 NOC2LP1 ZNF816-ZNF321P DUSP4 AC006486.9 SOX4 DDT BMP2 MID1IP1 PLLP SRPRB AL021546.6 HSP90AA6P SLC2A1 MTRNR2L6 SMAD6 EEF1A1P5 FAM156B
H2BC12L IARS2 GABPB1 NCLN AC013264.1 PTGES3L-AARSD1 EEF1A1P11 RP11-64K7.1 INA TFRC TRMT61A RP11-889L3.4 CALU VARS1 SMYD2 JMJD4 IDI1 PIN1 SQLE NOP53 SNRPFP1 PMS2P7 RPL41P2 ZNF48 CRTAP
PPP1R14BP3 CTD-2583A14.9 ZIK1 SLC39A9 BCAP31 FLNA FADS2 TP53BP2 NGRN EEF1A1P7 TMBIM6 ACAT2 H2BP1 RITA1 TMEM115 NUP133 EEF1A1P1 HMGB3 EPM2AIP1 SLC1A5 DESI2 TTI1 AC091654.7 CYB5B PPT2
PCDH19 RPS4XP22 NACA3P HACL2 DEGS1 INMT-MINDY4 MARCKSL1 RP11-159J3.1 EBPL AL513412.1 PCYOX1L RNF187 RP11-192H23.4 HMGCS1 HOXA10 PHB1P15 FSCN1 GPS2P1 BMS1P15 PRPF19 LBR RPLP0 RP11-124L9.6 NSDHL RPS27P29
METTL21A EMC10 PPM1L GK SUCLA2P1 COL2A1 ETV5 RP11-665C16.9 HPS6 RP11-497H16.5 NEU1 URB2 JSRP1 FAABTP EEF1A1P16 CAMK1 RPS5 RPS2 VIM AC107982.4 AEN NCR3LG1 FEM1A NUCKS1 GRN
RPS15 MTND5P11 RAB5IF RP11-762I7.5 DERL3 PDIA4 ZNF551 C1orf198 RPL12P38 AMDHD1 RP11-673E1.3 PMS2P5 ARMC10P1 C1orf122 CTD-2192J16.24 ZNF75A MANF HYOU1 SNX19 ADCK2 LPGAT1 CENPN DOLK SORD2P H2BC6
PARP1P1 KARS1 TIMCCP1 EEF1A1P13 SNAP47 NAP1L1P1 ABHD15 SLC35A4 ACD ZNF595 ADO UBL4A SLC25A6 TBC1D3K EEF1A1P12 SLC46A1 BLOC1S5-TXNDC5 SMG1P1 SSR3 NDUFAF3 VMA21 EIF4BP7 TKT SSR4 RPS19BP1

Down-regulated or lower (250):
NDUFB1P1, AL353898.1, AC005086.3, AC000367.1, AC073072.1, FCGR2A, AC012314.1, AC104304.4, IQCF3, AC107081.1, RP11-673D15.7, AC003989.3, RP11-28B23.1, ZC3H11D, AC009060.2, CYP46A1, PRH1-PRR4, AC131263.1, HLA-Z, RP11-927P21.12, RP11-201O14.2, AC087350.1, AC005086.2, RP11-792A8.3, ZNF471,
CTB-159G17.3, RP11-487E1.2, SHC4, RP11-749H20.3, AC090154.1, TAF9P3, RP1-76C18.1, AC092933.4, RDH16, RP11-551L14.8, COX6CP1, AC026248.1, GRIN2B, AL353662.1, XAF1, RP13-401N8.3, AIG1P1, AC012314.4, COX6CP13, SPINK9, AL691477.1, SNRPGP18, IGHVII-23-1, PTH2R, FERP1,
PTPRZ1, P2RY6, UBE2Q2P6, MT-ND3, CH17-13I23.3, XXBAC-B476C20.11, KIFC3, IGHVII-30-43, ANKRD30BL, AC008914.1, NBEAP3, ADGRF5P1, GNGT1, RP11-585F1.6, AC074338.4, MRPS10P1, RP11-777B9.5, HMGN1P12, FBXO15, RP1-206D15.5, RP3-425C14.6, MAB21L3, DNAH6, CSTPP1, LECT2,
AC004824.2, EPPIN, TEKT4P2, AC093826.1, AC002075.4, SLC38A6, RPS28P7, AL365202.1, AC000041.8, MTND3P22, FLJ42102, AC009060.1, ZNF354B, CTA-276O3.4, RP11-475I24.7, RP11-397J20.1, CXCL14, MCOLN1, AL596220.1, RP11-159D12.5, PLBD1, AC020550.7, CTC-308K20.4, AL132640.1, FCRL5,
HIF1AP1, CCDC90B, CD163, RPL23AP42, RP11-295D4.7, FAM217A, AL645728.1, RP11-640N20.1, PPFIA2, CTD-2012J19.2, DDR2, RPS3P1, RP11-427P5.3, NECTIN4-AS1, NUP210L, IGHVII-20-3, AC007347.1, ERVW-1, RP11-514P8.6, COX6B1P5, VNN3P, AC007326.1, RP11-460N20.4, PRR13P1, SYCP2L,
RP11-526A4.1, RP11-927P21.9, OR6R2P, RP11-258C19.4, ZNF29P, RP11-384L8.2, PATE2, AC126544.4, HMGB1P5, AL355480.3, CTC-370J7.1, ZNF385B, RP1-223H12.5, RP5-1163L11.2, MAP2, RP4-612C19.2, AC019181.3, RP1-128O3.5, RP11-583F2.6, PRH2, AC012314.6, AC016577.1, RP11-299J3.6, ZC2HC1B, HYAL4,
RP11-484L7.2, RPL39P26, NBPF10, RP11-572P18.1, AC016753.1, CFTR, AC008759.1, GALNT13, AP000936.1, C1QTNF3-AMACR, GRIA1, RP11-403F21.4, CTD-3006G17.2, BMS1P17, NRSN1, TMC8, RP11-927P21.8, ITGB2, CYP2C9, RP1-134O19.3, IGSF5, LMNTD1, RP11-47I22.4, RP11-491H9.4, DHFRP1,
RP13-726E6.2, PCSK2, LPAL2, AKR1B15, ZNF804A, AP000769.1, RP11-21M7.2, AC242988.1, CCDC172, SCGB3A2, CDKL3, AC004824.1, WDR74, RP11-110I1.5, SLC9A3, RP11-141C7.5, RP11-447H19.4, FABP5P7, SIRPB1, HSPA8P4, RP11-452N17.1, SNRPGP4, AC012314.5, TPH2, ANKRD20A5P,
AC073657.1, GUSBP9, PPEF2, CTD-2568A17.1, LOC102724560, CTD-2024I7.1, RP11-17P16.2, MIA2, ABCC9, AC009977.1, RP5-1073F15.1, ACTA2, RP11-536C10.3, TPRXL, PRRG3, AC112497.1, TMEM14EP, RNY4P13, FBLN1, RP11-1252D15.1, RPL39P36, SPTLC3, AC079354.6, RP11-476J6.1, LHFPL5,
COX6CP17, RP5-1142J19.2, RP11-848P1.7, MUC20, RBM17, AC012314.2, SYT1, CAPS2, AC012314.3, RP11-554D14.3, HMGN1P24, COX6CP10, WFDC11, FOXD4L3, EPHA6, CHSY3, CDH12P2, MT-ATP8, SACK1A, RP11-140L24.4, AC145212.1, RP11-667M19.1, GAPDHP62, AC073415.2, MOSPD2
